Set: CPC006 HT29 6H-BRD-A81541225-10.0
Species: Homo sapiens
Database: Enrichr library LINCS L1000 Chem Pert
Set type: genes differentially expressed after treatment with a drug or compound
Resource: https://clue.io/

Up-regulated or higher (15):
ADCY2, ADH5, BTBD2, C2CD5, CBLL1, CYP2W1, DHRS12, DRD2, EDA, GREM2, GRID2, JUN, SNCA, TCERG1, TRIM13

Down-regulated or lower (1):
ASAH1
